# DA-75-KD59_10uM

Organism: Homo sapiens
Source: Harmonizome dataset NIBR DRUG-seq U2OS MoA Box Gene Expression Profiles
Set type: drug perturbation
Association: gene-drug perturbation associations by differential expression of gene following drug perturbation
Measurement: gene expression by RNA-seq

Dose=10uM, (2S,3R)-N1-((S)-3,3-dimethyl-1-(methylamino)-1-oxobutan-2-yl)-N4-hydroxy-3-(hydroxymethyl)-2-p-tolylsuccinamide, MMP-13 (Collagenase 3) Inhibitors;MMP-9 (Gelatinase B) Inhibitors;MMP-1 (Interstitial Collagenase) Inhibitors;ADAM17 (TNF-alpha-Converting Enzyme (TACE) Inhibitors);MMP-2 (Gelatinase A) Inhibitors targeting MMP1, MMP2, MMP9, MMP13, ADAM17 (Novartis, 9907830)

Increased expression (5):
- EIF4EBP1 (eukaryotic translation initiation factor 4E binding protein 1)
- PPDPF (pancreatic progenitor cell differentiation and proliferation factor)
- RPS11 (ribosomal protein S11)
- EEF1A1 (eukaryotic translation elongation factor 1 alpha 1)
- UQCRC1 (ubiquinol-cytochrome c reductase core protein 1)

Decreased expression (1):
- ZNF789 (zinc finger protein 789)

Link: https://pubchem.ncbi.nlm.nih.gov/compound/9907830
